Gene list: Trans-Bis-Q
Species: Homo sapiens
Database: Enrichr library LINCS L1000 Chem Pert Consensus Sigs
Set type: genes differentially expressed after treatment with a drug or compound
Resource: https://maayanlab.cloud/sigcom-lincs/#/Download

Up-regulated or higher (249):
A2M, ABCA1, ABCA8, ABCC4, ABHD3, ABLIM1, ACAT2, ADAM28, ADH1C, AFP, AGTR1, AHR, AKR1B10, AKR1C1, AKR1C2, AKR1C3, AKR7A2, ALCAM, ALDH1A1, ALDH1A3, ALG8, ANOS1, ANXA3, APOB, APPBP2,
ARMCX1, ARMCX2, ARPP21, BAD, BAG1, BBX, BEX3, BICC1, BPIFA1, BST2, BTBD3, C3, CALD1, CCDC170, CCND1, CD36, CDC25B, CFB, CFH, CILP, CLCA1, CLEC2B, CLIC5, CLMN, CLU,
CNN3, COG7, COL10A1, COL11A1, COL4A5, COL4A6, COL8A1, COPA, COQ8A, CORO2A, CP, CPNE1, CYP4B1, DEPP1, DFFA, DFFB, DHCR24, DHCR7, DKK1, DNAJA3, DSG2, E2F2, ECM2, EDN1, EDNRA,
EGFL6, EIF2S3, EIF5A, ENPP2, EPYC, ETS2, F2R, F3, FABP4, FABP5, FAM171A1, FBN1, FGA, FGG, FKBP1B, FZD2, GATA3, GATA6, GBP1, GLG1, GNAS, GPATCH8, GPX2, GSTT1, GUCY1A1,
HACD1, HELLS, HLA-DMA, HLX, HMGCS1, HNMT, HNRNPL, HPGD, HYAL1, IDO1, IFITM1, IFITM2, IFITM3, IGF1, IGFBP4, IL1R1, INSM1, IQGAP2, KCNE4, KLF5, KLF9, KRT17, KRT23, L1CAM, LAMA4,
LAMB1, LAMP3, LAMP5, LANCL1, LAPTM4B, LEF1, LGALS3BP, LIMK2, LITAF, LOX, MAB21L2, MAGED1, MAGED2, MAGT1, MATN2, MATN3, MECOM, MEIS1, MEOX2, MFAP2, MRPS30, MSMB, MTA1, MTUS1, MUC5AC,
MYBPC1, NCOA6, NEFH, NID1, NKX3-1, NTS, NUCKS1, NYNRIN, OBSL1, OLFML2A, OPN3, OPTN, OXA1L, PBX3, PCYOX1, PDZD2, PHACTR2, PHF20, PIEZO2, PIP, PITX1, PLA2G2A, PLAGL1, PLK1, PLP1,
PLSCR4, PLXDC1, POLR2I, PRKCD, PRRC1, PTGER4, PTP4A3, PUF60, RAB40B, RBBP5, RDX, RFNG, RGS5, RHOBTB3, RNF144A, RNH1, RPS6KA1, RUNX1, S100A2, SCAND1, SCG5, SCGB1A1, SCML1, SELENOP, SEMA3C,
SERPINA3, SERPINB3, SERPINF1, SFRP4, SH3TC1, SLC17A5, SLC1A3, SLC26A2, SLC2A10, SLC44A4, SLPI, SMARCA1, SOD2, SORBS1, SOWAHC, SPAG16, SPAG6, SPTBN1, SV2C, TAGLN, TBC1D8B, TBX2, TCEAL9, TCF21, TCFL5,
TF, TGFB1I1, TGFBI, TGFBR2, TGFBR3, THBS1, TIMM9, TIMP2, TNFSF10, TNS3, TOMM34, TRMT2B, TSPAN6, UBQLN2, UCK2, WASL, WT1, WWTR1, XAF1, YAP1, ZFHX4, ZMIZ1, ZNF652, ZW10

Down-regulated or lower (248):
ABCB1, ABHD5, ACAA2, ACSL1, ADAM9, ADGRE5, ALDOB, ALOX5AP, ANGPTL4, AOC1, APBA2, APOLD1, AREG, ARG1, ARHGAP29, ARHGDIB, ATG3, ATP2B1, ATP6V1B2, AUTS2, AZU1, BCL2A1, BHLHE41, BRINP1, C5AR1,
CAPN6, CAPRIN1, CCL17, CCL2, CCL4, CCL5, CCND2, CD27, CD3D, CD52, CD8A, CD9, CDC42EP3, CDH1, CDK8, CEBPA, CENPU, CFD, CHAC1, CHI3L1, CHIC2, CHST12, CIAO3, CLDN4, CMTM6,
CNN1, COBL, COL6A2, CORO1A, CPA3, CRABP2, CREB5, CRISPLD2, CRYBG1, CRYL1, CSF3R, CSGALNACT2, CTSZ, CXCL1, CXCL5, CXCL8, DAAM1, DEPTOR, DES, DGKZ, DIAPH1, DMXL2, DNMT1, DOCK9, DPY19L1,
EGR1, EHD3, EMP1, ENO2, EPHA3, EPS8, ESR1, FAM13A, FAR2, FBP1, FBXL5, FGF13, FGFR1, FGFR3, FXYD2, GABARAPL1, GALC, GALNT11, GATAD2A, GATM, GLDC, GOLT1B, GPATCH2, GPNMB, GPRC5A,
GSE1, GZMK, HIP1R, HMG20B, HMGN1, HMOX1, HOPX, HSPB8, IFIT1, IL27RA, INSIG2, ITGAM, ITM2A, JCHAIN, KBTBD11, KCNJ16, KDM7A, KLHDC2, KLHL2, KPNA2, KRT15, LCK, LDHB, LGALS3, LTBP1,
LY75, LYST, MAGEA1, MAGEA12, MAGEA3, MAGEA6, MAGEB2, MALL, MAPK1IP1L, MET, MFAP3L, MGP, MKRN1, MMP12, MMP9, MNDA, MPO, MS4A3, MSRB1, MYBL1, MYO6, NAGK, NCALD, NCOA2, NEBL,
NECAP1, NFE2L3, NKX2-1, NLRP2, NMRK1, NOTCH3, NOVA1, NPTX1, NRN1, NT5E, NTRK2, OGA, OLFM4, PARP8, PDLIM4, PDZK1, PDZK1IP1, PEG10, PELI1, PER2, PEX11A, PFKL, PFKP, PGAM1, PLAUR,
PLBD1, PLCB1, POSTN, PRAME, PROM1, PRPSAP2, PRSS3, PRUNE2, PSAP, PTN, QPCT, RAB25, RAD23B, RBM47, RCAN1, RCHY1, REG1A, RGCC, RHOF, RMND1, RNF128, RORA, RPS26, S100A11, S100A12,
S100A9, SALL1, SATB2, SCG3, SCGB2A2, SDC4, SIRPA, SLC1A1, SLC2A3, SLC39A8, SLC3A1, SLCO4C1, SORBS2, SPINK5, SPRR2B, SRGN, SRPX, STC2, STK26, STUB1, SVIL, SYNGR3, TAF15, TAX1BP1, TFF3,
TFPI2, THBS4, TIGAR, TMEM131L, TMEM176A, TMEM176B, TNC, TNFRSF11B, TPSAB1, TPSB2, TRAPPC3, TSLIG3A, TYROBP, UBE2S, UCHL1, USP12, VAT1, WDR44, ZDHHC11, ZMYM2, ZNF107, ZNF586, ZSCAN18
